Gene list: CASP3
Species: Homo sapiens
Database: Harmonizome dataset CM4AI KOLF21J CRISPRi Gene Perturbation Atlas
Description: caspase 3, apoptosis-related cysteine peptidase. This gene encodes a protein which is a member of the cysteine-aspartic acid protease (caspase) family. Sequential activation of caspases plays a central role in the execution-phase of cell apoptosis. Caspases exist as inactive proenzymes which undergo proteolytic processing at conserved aspartic residues to produce two subunits, large and small, that dimerize to form the active enzyme. This protein cleaves and activates caspases 6, 7 and 9, and the protein itself is processed by caspases 8, 9 and 10. It is the predominant caspase involved in the cleavage of amyloid-beta 4A precursor protein, which is associated with neuronal death in Alzheimer's disease. Alternative splicing of this gene results in two transcript variants that encode the same protein. [provided by RefSeq, Jul 2008] (NCBI Entrez Gene Database, 836)
Set type: gene perturbation
Association: gene-gene perturbation associations by differential expression of gene A following perturbation of gene B
Measurement: gene expression by RNA-seq

Increased expression (280):
KLHL1, PCDHGB2, MYBPC1, DDX43, HBZ, EPHB3, NR4A3, OLIG2, PCDHGA12, METTL21C, TPH1, RCN1, MNX1, WNT8A, OC90, OLFM4, TNFSF18, PLXNB3, HCRTR2, C11orf87, PTGFR, OR13C3, ARRDC5, ATP8B4, SOWAHB,
ANKRD30A, KRT40, APOL6, CHRM4, POTEF, POTEI, RGR, AADACL3, TBC1D28, NAP1L5, AGRP, CALML6, CD80, TUBAL3, OR6B1, LKAAEAR1, GHRH, CACNG3, CEACAM21, GPRC5A, ZPLD1, TGM3, TEX38, TMPRSS12, PRSS57,
KCNJ5, SPMAP1, SPATA25, GPR37L1, KHDC1L, SYT15, ZG16B, FGFBP1, IL1R2, GTSF1, SAA4, GZMM, ADRB3, OR6F1, TEX53, EXOC1L, CIBAR2, DIPK2B, PLAAT2, ST6GALNAC1, ST6GALNAC2, LTB4R2, GPR35, ELOVL3, ADGRG1,
FAM178B, SLC26A1, SERPINA11, HCRTR1, PGAM4, LNX1, PCDHB7, CRISP2, CXorf65, FRMD1, SKOR2, GPR52, MAP3K7CL, LIX1, GAPDHS, CAPN14, IL12RB1, ZNF436, CD300LG, RS1, ARHGDIB, SIX2, CST11, CSTL1, CTSS,
CTAGE4, ESYT2, SERPINB2, NT5DC4, AQP7, IL36R, GSTT2B, KCNA1, LCT, PCDHGA4, CPA1, CUZD1, CPA2, MSMP, KCNF1, SOSTDC1, PRSS38, PLA2G12B, SLC7A9, IL21R, MAP3K19, TCAP, TSLIG3C, SLC6A17, LGALS12,
SPINK9, TRIML1, LRRN4, ISLR, GFI1B, ZFP92, HLA-DOB, ZP1, UTS2R, LY6G6C, PLA2G4D, SERPIND1, CNBD2, OR52N5, FGR, PDCD1, ARFGEF3, TP53AIP1, A3GALT2, ISL2, CLIC3, DRC7, ZSCAN4, OR9H1, HK3,
ABCB1, LRRC43, CHI3L2, MACROD2, RIIAD1, DDIT4, TFF3, SMG5, BBS12, FTL, CCDC159, JUND, ATF5, MDM2, PLIN2, PQBP1, CLTB, DDIT3, GDF15, SDC4, IP6K3, MAP1B, ADAMTS6, CNIH4, NKX1-2,
ACAP3, TCEA1, TMEM64, VIM, SAMD4A, ICA1, IMPA1, EPSTI1, CHMP1B, OPLAH, WARS1, DLL1, BBC3, SQSTM1, ICE2, ZNF821, IFITM1, SMARCD1, TCF25, UBQLNL, GATA1, ADRM1, ANKRD10, NOX4, TIGD1,
CLASP1, CKB, PLPP1, ADRB2, TBXT, LDHC, RBFOX1, FAU, MAB21L4, TMOD4, PDCD4, KIAA0825, AEBP1, EEF1A1, HRAS, SLC7A11, TSPAN13, GARS1, AKNA, NCOA1, MRPS10, RAB6A, PCBP3, CDH2, GRINA,
FLNB, APPBP2, EEF2, FAM43A, LRMDA, COMMD7, SDCBP, RPL41, RPL9, TMCO1, LRRC4C, MRPL48, SMAGP, TXNL4B, TAC1, BET1, NPY1R, RBAK, TIMM44, PRKAA1, SMUG1, AP2M1, RPS4X, PIP4P2, VPS4A,
EIF1, BLVRB, GADD45A, ITGAV, PLAAT3, CPAMD8, TXNDC9, ZSCAN21, VWDE, SYNPO2L, FTH1, LSS, MTHFD2, TAF1C, PGPEP1, PRPSAP2, DTNA, LEF1, GET4, ANKRD31, POU5F2, CCDC78, BTG2, EQTN, DESI2,
NHSL1, ZNF785, AAK1, KCNIP2, KANK3

Decreased expression (165):
IFITM10, SFXN3, SSTR5, CCDC68, NF2, POU2AF1, RSPH10B, ZFP57, HEATR9, P2RX1, HPCAL4, RGPD1, DAND5, NECAP1, TRAF3IP3, CLNK, MFSD6L, OR14A2, CD101, SPON2, TSHZ1, RASSF6, PRDM12, MUC20, SRSF7,
CALR3, CXCL14, ZIC4, ZBTB7C, TBX6, ZPBP, IL1R1, LTB, DYNAP, CBLIF, PHETA2, CSP2, NLRP14, CATSPER4, SLC25A34, SIPA1, OR2A7, PCDHA5, POMC, CRYGN, INSM1, C1orf87, DAW1, THPO, TRIM45,
CASP3, H4C4, TMED2, SWSAP1, PPP1R14B, PYGO1, CCDC6, PRKAB1, USP10, CSF2RA, NSMCE2, FAM131B, JAZF1, GIT1, ATF7IP2, ST6GALNAC6, PHYHIP, LIG3, VEGFC, ZNF138, ZNF644, JPT2, HMGA2, CMAS, SRD5A3,
GRIN3B, MTCL3, KCNC1, C3orf49, SPDYE2, TBC1D16, RND3, CD247, PDK3, FBXL19, PLN, MT1M, MYOT, RNF2, NOL6, ASIC2, ZMYND8, ETHE1, SH3RF1, MIB1, MT1H, H3C8, NUP58, KLC1, APBB3,
RADX, TNFRSF1B, OTX1, FUT8, GPR160, INTS14, CCNB1, MPZ, ATP8A1, CBLN1, ZNF595, MT1E, DNAJC11, SRF, DDIAS, VILL, ARPP19, IDNK, CALM1, CCDC138, PHF23, RUBCNL, PTCD1, CHTF18, ZNF519,
MYCBP, MCM10, TRIP13, MCAT, KIF17, ZCCHC24, GLI1, DHX9, PRELID2, IQCK, SRSF3, SLC35F3, HSF2BP, RNF4, KDM3B, PRDM4, TMEM183A, SCN4B, ENAH, CD99, B3GAT1, CCM2, BABAM2, DHRS3, CDC25A,
CCL28, PSME2, KANK1, C16orf89, PROM1, EOGT, SLC35C1, ZNF16, PDSS2, TIMCC, MAP6, GMPR, GJC1, ADAMTS2, MMAB
